Organism: Homo sapiens
Source: Enrichr library LINCS L1000 Chem Pert
Set type: genes differentially expressed after treatment with a drug or compound
Resource: https://clue.io/

Up-regulated or higher (53):
COL6A3 ATP6AP1 GPM6B ITM2A H2BC5 RGCC PRNP SCD NR4A1 PHLDA1 GGH CCN1 BCAP31 GJA1 MPPED2 AREG LTF C6orf62 EGR3 TIPARP FABP7 BHLHE40 SPP1 PECAM1 CDH1
SPARC EGR2 ALDH5A1 COL6A2 CCN2 HMGCS2 LAGE3 NEFH POSTN AHCY FOSB TMEM176A EGR1 TMEM176B A2M ATF3 TMEM158 BEX3 SPINK2 LGALS1 FOSL1 PLVAP TAL1 TAGLN VWF
LAPTM5 EEF1A2 MAFF

Down-regulated or lower (32):
- ADAMTS1 (ADAM metallopeptidase with thrombospondin type 1 motif 1)
- ADRB2 (adrenoceptor beta 2)
- AOPEP (aminopeptidase O (putative))
- B4GALT5 (beta-1,4-galactosyltransferase 5)
- BTG1 (BTG anti-proliferation factor 1)
- CA12 (carbonic anhydrase 12)
- CCNE2 (cyclin E2)
- CDC25A (cell division cycle 25A)
- CSTA (cystatin A)
- DDIT4 (DNA damage inducible transcript 4)
- DNAJB1 (DnaJ heat shock protein family (Hsp40) member B1)
- EIF5 (eukaryotic translation initiation factor 5)
- ELANE (elastase, neutrophil expressed)
- EMX2 (empty spiracles homeobox 2)
- FOXO3 (forkhead box O3)
- FZD7 (frizzled class receptor 7)
- GATA6 (GATA binding protein 6)
- GCH1 (GTP cyclohydrolase 1)
- KCTD12 (potassium channel tetramerization domain containing 12)
- LCN2 (lipocalin 2)
- MNDA (myeloid cell nuclear differentiation antigen)
- NFIL3 (nuclear factor, interleukin 3 regulated)
- PDGFA (platelet derived growth factor subunit A)
- PPL (periplakin)
- RGS2 (regulator of G protein signaling 2)
- S100A8 (S100 calcium binding protein A8)
- S100A9 (S100 calcium binding protein A9)
- SETBP1 (SET binding protein 1)
- STAR (steroidogenic acute regulatory protein)
- TCF7L2 (transcription factor 7 like 2)
- WEE1 (WEE1 G2 checkpoint kinase)
- ZNF318 (zinc finger protein 318)

Gene list: LJP005 MCF10A 3H-CGP-60474-0.04
